Gene set: LJP005 MDAMB231 3H-tozasertib-10
Species: Homo sapiens
Database: Enrichr library LINCS L1000 Chem Pert
Set type: genes differentially expressed after treatment with a drug or compound
Resource: https://clue.io/

Up-regulated or higher (21):
- CCNG2 (cyclin G2)
- RBM47 (RNA binding motif protein 47)
- SERPINF1 (serpin family F member 1)
- DDIT4 (DNA damage inducible transcript 4)
- TCF3 (transcription factor 3)
- PACSIN3 (protein kinase C and casein kinase substrate in neurons 3)
- S100A10 (S100 calcium binding protein A10)
- CFD (complement factor D)
- CXCL5 (C-X-C motif chemokine ligand 5)
- STC2 (stanniocalcin 2)
- TSC22D3 (TSC22 domain family member 3)
- HLA-DQA1 (major histocompatibility complex, class II, DQ alpha 1)
- SEL1L3 (SEL1L family member 3)
- LTF (lactotransferrin)
- TLE2 (TLE family member 2, transcriptional corepressor)
- SCNN1A (sodium channel epithelial 1 subunit alpha)
- CHAC1 (ChaC glutathione specific gamma-glutamylcyclotransferase 1)
- ASNS (asparagine synthetase (glutamine-hydrolyzing))
- HMGCS1 (3-hydroxy-3-methylglutaryl-CoA synthase 1)
- COBL (cordon-bleu WH2 repeat protein)
- CLIC3 (CLIC family member 3)

Down-regulated or lower (42):
ACAT2, ADRB2, ALDH1A3, BEX1, CAP2, CCN2, CD9, COL4A5, DKK1, DUSP6, DUSP7, EFNB2, EMP1, ENC1, EREG, F2RL1, FOSL1, GNAI1, HES1, HMGA2, IER3, IFI44, IFI44L, IFI6, IGFBP1,
ISG15, ITGA6, JAG1, MARCKS, MYC, NRG1, OAS2, PEG3, PHLDA1, PHLDA2, PSD3, SFRP1, SNAP25, THBS1, TM4SF1, TPD52, TUBB2A
